Organism: Homo sapiens
Source: Harmonizome dataset Tahoe Therapeutics Tahoe 100M Perturbation Atlas
Set type: drug perturbation
Association: gene-drug perturbation associations by differential expression of gene following drug perturbation
Measurement: gene expression by RNA-seq

Increased expression (100):
SERPINE1, HSP90AB1, CD44, MT2A, PLOD2, HSP90AA1, TMSB10, UACA, ENO1, MAP1B, ERRFI1, LDHA, MAP4K4, RPL12, TIMP1, NDRG1, FTH1, TPI1, STC1, AKAP12, AXL, DCBLD2, IGFBP3, MYH9, CALM1,
NPM1, EEF2, CENPF, PGK1, VEGFA, ELL2, HSPA8, TOP2A, FAM13A, YBX1, RACK1, ITGB1, RPS4X, ANGPTL4, LGALS1, RPS2, MSN, RPS12, BHLHE40, PPP1R15A, B2M, HIVEP2, G0S2, P4HA1, PCBP2,
MT1X, RPS19, CRIM1, TXNIP, HSPD1, EIF4G2, PLEC, RRM2, TPM3, RPS3, SFTPA2, PKM, RPL23, YWHAZ, LAMB3, NUCKS1, VIM, TMSB4X, PRRC2C, DUSP6, RPS17, KPNA4, ITGA2, JARID2, COL6A3,
RPL3, RPS7, KTN1, EIF1, EIF5, MYL6, SON, EEF1A1, IRS2, GRAMD1B, ETS1, CDCP1, ANKRD12, ATP2B4, CTNNA1, CSDE1, RPS14, BASP1, CLIC1, DSPP, AHNAK, NFE2L1, RPL7, PTPRM, MKI67

Decreased expression (100):
- CDH13 (cadherin 13)
- IGF2 (insulin like growth factor 2)
- SIPA1L3 (signal induced proliferation associated 1 like 3)
- GAPDH (glyceraldehyde-3-phosphate dehydrogenase)
- ACTG1 (actin gamma 1)
- EXT1 (exostosin glycosyltransferase 1)
- KCNMA1 (potassium calcium-activated channel subfamily M alpha 1)
- ASPH (aspartate beta-hydroxylase)
- HMGA2 (high mobility group AT-hook 2)
- TPT1 (tumor protein, translationally-controlled 1)
- COL1A1 (collagen type I alpha 1 chain)
- TAS2R14 (taste 2 receptor member 14)
- COL5A1 (collagen type V alpha 1 chain)
- RAI14 (retinoic acid induced 14)
- PFKFB4 (6-phosphofructo-2-kinase/fructose-2,6-biphosphatase 4)
- FN1 (fibronectin 1)
- GNB1 (G protein subunit beta 1)
- AGAP1 (ArfGAP with GTPase domain, ankyrin repeat and PH domain 1)
- HSPA5 (heat shock protein family A (Hsp70) member 5)
- NAV1 (neuron navigator 1)
- APBB2 (amyloid beta precursor protein binding family B member 2)
- CAVIN1 (caveolae associated protein 1)
- CLMP (CXADR like cell adhesion molecule)
- VCL (vinculin)
- COL6A1 (collagen type VI alpha 1 chain)
- MAML3 (mastermind like transcriptional coactivator 3)
- FMN1 (formin 1)
- CUX1 (cut like homeobox 1)
- LPP (LIM domain containing preferred translocation partner in lipoma)
- PTK2 (protein tyrosine kinase 2)
- COL6A2 (collagen type VI alpha 2 chain)
- FRMD4A (FERM domain containing 4A)
- JMJD1C (jumonji domain containing 1C)
- SEC31A (SEC31 homolog A, COPII component)
- APOLD1 (apolipoprotein L domain containing 1)
- SLC25A37 (solute carrier family 25 member 37)
- DIAPH2 (diaphanous related formin 2)
- POLR2A (RNA polymerase II subunit A)
- EGR1 (early growth response 1)
- KPNB1 (karyopherin subunit beta 1)
- IL1RAPL1 (interleukin 1 receptor accessory protein like 1)
- ZMYND8 (zinc finger MYND-type containing 8)
- ZBTB20 (zinc finger and BTB domain containing 20)
- UBE2E2 (ubiquitin conjugating enzyme E2 E2)
- GRB10 (growth factor receptor bound protein 10)
- IER3 (immediate early response 3)
- TANC2 (tetratricopeptide repeat, ankyrin repeat and coiled-coil containing 2)
- MAP4 (microtubule associated protein 4)
- BPTF (bromodomain PHD finger transcription factor)
- TUBB6 (tubulin beta 6 class V)
- RPL38 (ribosomal protein L38)
- GNAS (GNAS complex locus)
- PCBP3 (poly(rC) binding protein 3)
- RPS24 (ribosomal protein S24)
- MKLN1 (muskelin 1)
- ZFAND3 (zinc finger AN1-type containing 3)
- NUFIP2 (nuclear FMR1 interacting protein 2)
- ERC1 (ELKS/RAB6-interacting/CAST family member 1)
- P4HA2 (prolyl 4-hydroxylase subunit alpha 2)
- ATXN1 (ataxin 1)
- ATG7 (autophagy related 7)
- WSB1 (WD repeat and SOCS box containing 1)
- LOX (lysyl oxidase)
- TPM1 (tropomyosin 1)
- GLIS3 (GLIS family zinc finger 3)
- GLG1 (golgi glycoprotein 1)
- ITPR2 (inositol 1,4,5-trisphosphate receptor type 2)
- TENM2 (teneurin transmembrane protein 2)
- ITPR1 (inositol 1,4,5-trisphosphate receptor type 1)
- RAB1A (RAB1A, member RAS oncogene family)
- HERC4 (HECT and RLD domain containing E3 ubiquitin protein ligase 4)
- RIN2 (Ras and Rab interactor 2)
- BRIP1 (BRCA1 interacting DNA helicase 1)
- RPTOR (regulatory associated protein of MTOR complex 1)
- SMURF2 (SMAD specific E3 ubiquitin protein ligase 2)
- IQCJ-SCHIP1 (IQCJ-SCHIP1 readthrough)
- MYO10 (myosin X)
- LRCH3 (leucine rich repeats and calponin homology domain containing 3)
- LRRC23 (leucine rich repeat containing 23)
- NABP1 (nucleic acid binding protein 1)
- PTPRG (protein tyrosine phosphatase receptor type G)
- BTG1 (BTG anti-proliferation factor 1)
- HIP1 (huntingtin interacting protein 1)
- RERE (arginine-glutamic acid dipeptide repeats)
- ZNF609 (zinc finger protein 609)
- TMEM263 (transmembrane protein 263)
- HM13 (histocompatibility minor 13)
- HLA-B (major histocompatibility complex, class I, B)
- ANKRD11 (ankyrin repeat domain 11)
- COL7A1 (collagen type VII alpha 1 chain)
- ANKHD1 (ankyrin repeat and KH domain containing 1)
- ADARB1 (adenosine deaminase RNA specific B1)
- BTBD9 (BTB domain containing 9)
- RABGEF1 (RAB guanine nucleotide exchange factor 1)
- ANKIB1 (ankyrin repeat and IBR domain containing 1)
- SUPT3H (SPT3 homolog, SAGA and STAGA complex component)
- PCNX4 (pecanex 4)
- BMPR2 (bone morphogenetic protein receptor type 2)
- ERGIC1 (endoplasmic reticulum-golgi intermediate compartment 1)
- ANTXR2 (ANTXR cell adhesion molecule 2)

Set: Fluvoxamine (maleate)_HOP62
Fluvoxamine (maleate) perturbation in HOP62 cell line (Tahoe Therapeutics)
